# BRD-K38189757

Organism: Homo sapiens
Source: Harmonizome dataset LINCS L1000 CMAP Chemical Perturbation Consensus Signatures
Set type: small molecule perturbation
Association: gene-small molecule associations by differential expression of gene following small molecule perturbation
Measurement: gene expression by L1000 assay

Increased expression (234):
IFT22, NIT1, FHOD1, COPZ2, SCARA3, BRD3OS, NEK9, FOXC1, GMIP, LY6G5C, ALDH18A1, TNFAIP1, POLG2, PKD1, ELN, KDM8, DOCK1, LRP1, DLX6, DDX52, MAP4K1, WDR55, COL1A1, PDZK1, CEACAM4,
TRAF1, ANKRD26, ZNF334, LTA, TDRD12, CCL22, ANKFY1, FHIP2B, FKBP4, MRE11, MAGEA10, SHOX, SERTAD3, MED12, MN1, ATXN2, TPCN1, KCND1, RPL32, C1RL, CDR1, IL27RA, MR1, TARBP2, MXRA5,
LTBP2, MCCC2, CFAP298, SLC7A6, BPTF, TPBG, SLC5A5, SLC66A3, QSER1, ZHX3, HMGN5, PAXIP1, ETHE1, PDK3, PLCB2, ARL3, TBC1D2B, HMGCL, PHC1, CCR5, HAUS5, TRIP11, LPAR2, HOXC10, STRA6,
HLA-DRB6, COL11A2, PEF1, LRBA, LRCH3, TMEM231, KBTBD4, CCL17, EYA3, TMEM143, ERICH1, ISYNA1, CTSC, MAP3K12, SEM1, PTGIR, DNAAF11, SLC35G2, SLC43A3, COMT, OBSL1, BCL9, MNX1, SNF8, PHF21A,
SFXN1, HOXC11, LRRC61, KLHL3, MSH3, ITSN1, TXNL4B, MAGEA3, CFAP74, GGT5, HLA-DMA, EXOSC7, DUSP10, ZNF467, DUSP2, SPOP, JPT2, CGA, OR5I1, ECH1, SDAD1, OR1F1, BMP1, DHX38, AKAP13,
CCR2, RPS10, SLC29A1, BATF, NXF2, ZNF232, CETN3, H2BC15, EYA1, RABEP1, TMEM43, ITPR1, PODNL1, RORC, NR2C2, ZNF587, TBC1D2, FAT1, SULF1, FGFR1, RUNX2, LIMA1, FTSJ3, FXYD5, RPL36AL,
ENTPD1, UPF3B, STAT5A, MAGEA12, TSPAN1, SLC35E1, FSTL4, LOX, NCOR1, PSMC4, ATP8B2, KRT17, VPS72, SMG9, ODAM, CLASP1, MMS19, TPI1, RFX3, CPD, DCAF1, WNT5B, DKK3, TRPM2, TSPO,
HOXC13, FBXO41, EPHB4, NPY6RP, HDAC3, CBX1, ANKZF1, GLT8D2, RGL2, PERP, SALL2, PIERCE1, TP63, AP2B1, ID1, SETX, PRDM13, XPC, IKZF2, METTL13, MATN1, ZNF783, PTPN13, PRDM12, DNAJC16,
STEAP3, PLTP, CLIP3, AFF3, AP3B1, ALOX15, TBC1D1, S100A4, NDUFAF5, AQP1, NR1H3, WSCD2, CAMKMT, HERC3, MRTFB, TP53, LY6E, ATP12A, UCHL1, OARD1, GABRA6, MXRA8, NIPAL2, GSE1, H2BC3,
DDX23, ORC2, TRNAU1AP, CEP55, RND2, SCD, NEU3, SH2D1A, AICDA

Decreased expression (190):
SH3YL1, RPIA, KLK10, CYRIA, RNASET2, EEF1A1, ASRGL1, TMSB10, SLC17A6, MYH8, S100A6, ECHDC2, HAND2, TXK, KLK11, PDPK1, LAMP5, MMUT, CDKN2D, ELAVL4, PLLP, VPREB1, LILRA2, PPP1CC, TUBA1B,
ESM1, AFG3L2, SCGB1D1, DDAH1, MOG, OPN3, RAPGEF5, KCNK7, CCND1, CHODL, NHS, MTERF3, GNLY, PCYT2, G3BP1, IFRD1, PRSS8, LDB2, KCNE4, MICA, TMEM50A, CSF3, ENOPH1, VPS8, CFL1,
ATP6V1B1, SERPINB2, GDAP1L1, PRRG4, TSPAN14, MTDH, PEBP1, ADGRL2, C1orf174, RAPGEF4, SERPINB1, KLF2, SEPTIN10, CACNG3, KLF10, ANKRD1, TUBA1C, HSPA2, ITIH2, TRIB2, MOBP, ZNF787, IGLL1, FOXO3, RPS14P3,
ADGRB3, PPM1D, BCL11A, SLC31A1, TSBP1, CALY, C1orf115, CYP7A1, ATG3, CDH4, MAP2K3, CD200, ATP11B, DOC2A, CMTM6, FRAS1, SEC11A, NCOA4, THOC7, MYH15, MCUB, KLK13, FOXJ3, RBM38, NAA50,
C5orf22, PEG3, CDH15, CLIC5, CTAGE1, ADAP1, GPATCH2, CCL23, YES1, ITM2B, PHLDA2, E2F1, CSGALNACT2, BBC3, CPQ, TMEM38B, ADIPOR1, FRMPD4, LTK, DIAPH2, MAP3K13, FOLR3, GIPC2, MYH3, CD46,
RAP1B, LHCGR, ARL8B, MRPS10, FCN1, LIMK2, SLC1A5, MAG, RTN3, DSC2, PI3, TCF21, ADGRA3, TMEM121, S100A12, RNF128, DPYSL4, NDUFV1, PCTP, GATA6, HMGCS1, SERPINI1, ACYP1, TUBB6, GLRX5,
NARS1, USP1, GLO1, IRF1, VAPA, MCF2, CXCR2, MYL11, MYL12A, OTOR, CTSL, ALLC, ARG1, SHTN1, ACTN2, B3GALT2, JMJD6, S100G, AOAH, FBXO34, KCTD3, IL1A, SLC25A32, ROBO4, SUCO,
HIVEP1, CUL2, NDUFA3, KLK6, FBXO9, FOXO1, NMRK2, FXYD7, CRCT1, PAPOLA, UCHL3, TBCC, TNNT2, SCML2, NAA16
